Organism: Homo sapiens
Source: Enrichr library SysMyo Muscle Gene Sets
Set type: genes differentially expressed in disease samples or models against controls
Resource: http://sys-myo.rhcloud.com/

Down-regulated or lower (197):
ACY3, AC239868.2, KLF7, ZNF785, TRDN, RALY, H4C11, DNAJC15, DGKA, BCS1L, CENPV, MRPL41, BMP5, FXR1, GADD45G, MRPL12, RP9P, CDK2, ECSIT, GGT1, TMEM256, MAP3K15, NTMT1, CTNNBIP1, PSME3IP1,
TXNDC11, DUSP13B, ZCRB1, NDUFV3, CYC1, KCNK17, MTX2, HILPDA, MLF1, NRM, TRIO, NR4A3, ZER1, SERPINF1, H4C13, SLC25A12, NUP43SSNA1, GPC4, ASB12, CMTM7, GSR, RBMS1, PARD6A, BOLA2B, PPP1R13B,
ACRV1, A1CF, SCN10A, SDHC, VEGFC, COASY, H4C12, TTLL12, FANCC, CYP2A6, GLRX3, IL16, MTMR8, TBXA2R, KATNB1, RBM22, KIF2C, GRHPR, CEACAM4, WDR87, WDR12, GPCPD1, GOT2, MADD, OR10C1,
GRN, EML4, FLOT1, ERGIC3, CADM1, TMEM9, PTPN3, PHF20, SLC4A4, H4C5, HCFC1R1, TMEM185A, DYNLL2, IL17RC, H4C2, ICAM1, EFEMP2, FOXJ3, RALGAPA1, SNX21, SGTA, ISG20L2, PGPEP1, MRPL48HIST1H4F, ATP5MC1,
EEF2K, VRK3, ZFP64, TP53TG1, PCBD1, H4C1, GGA2, POLRMT, PCGF2, FXYD5, DTNBP1, CISD3, SCAF8, ACKR2, NAA38, H4C9, RXRG, FASTK, FH, WDR4, OLFM1, CDKN2C, PFKFB1, PDGFB, CDHR2,
RAP1GAP, PRPF40A, MORC3, ZSCAN5A, MRPS5, RPL17, ABLIM2, ABCG2, H4C16, USE1, H4C15, GGA3, SIRT5, COX7C, CYP4X1, SOCS2, CA14, TLN2, ZNF419, SLCO3A1, BOLA2, H4C3, H4C8, CITED4, MDH2,
LAMB3, ARHGAP35, ZBTB35, GYPC, BPHL, KCNK4, ZNF19, CRADD, MRPS25, MOSPD1, AGPAT5, DPYSL5, DAAM2, MLH3, AC239868.3, HIST1H4DARHGEF6, CA4, NDST1, RP11-110H1.2, RNF144A, SERPINA4, PACS1, PPIC, NEK11, MRPS24,
INPP5K, C1QL1, NOP56, ATP6V0B, SLC12A2, THBS1, CREB1, CACNG4, ZNF385A, DBP, BTNL3, AGPAT1, EHD3, CD80, MAP4K1, PCDH17, RABEP2, H4C14, WWOX, DDIT3, DNPH1, C8orf82

Gene set: MGS158 Human male vastus lateralis aging v young PMID 12783983
Study: PMID:12783983
